Screen: Cell-essential genes in ORL-153
Species: Homo sapiens
Database: BioGRID ORCS
Description: Authors screened for genes whose KO resulted in decreased fitness in this oral squamous carcinoma cell line
Cells: ORL-153 (Oral Squamous Cell Carcinoma Cell Line)
Setup: Timecourse, 18 Days
Phenotype: cell proliferation
Library: Human Improved Genome-wide Knockout CRISPR Library (CRISPRn, knockout, Cas9)
Format: Pool, negative selection
Genes scored: 17988
Analysis: MaGeCK
Hit criterion: Score.3 (FDR) < 0.05
Study: Chai AWY (2020), PMID 32990596

Hits (1082):
PPP1R8, CENPM, POLR2L, MEPCE, PSMB5, RPL13, EIF4A3, SNRPD3, AURKB, AARS1, RRP7A, DTL, ALG2, GPX4, RPL28, PUF60, RPS19, UBE2M, GPN2, NIP7, CDC16, RRM1, BRF1, POLR2A, IARS1,
AAMP, RPL36, MCM2, FAU, CKAP5, CRCP, LSM4, TXNL4A, RANGAP1, SF3B5, PSMG4, PFDN5, ATP6V0C, PRPF31, POLR2F, POLD1, DDX54, SF1, TPI1, XAB2, INTS9, LSM7, RBM14, RPS9, DHDDS,
POLR2H, HINFP, BIRC5, SUPT5H, GINS4, SRSF2, UBE2C, CNOT3, PPP2CA, PSMA6, SF3B3, SNU13, NRF1, MRPL21, RPS3, RPS8, MFAP1, RACK1, GSPT1, YPEL5, INTS11, PCID2, RPS23, EXOSC6, CSE1L,
TSR2, INTS6, COPB2, PPAN, WDR18, CLP1, MYC, PSMB4, GMPPB, SNRPD1, UPF1, SNRPB, UBA52, DKC1, FNTA, CWC22, CCT3, IGBP1, POLR3A, DYNLRB1, ARL2, CSNK1A1, PLK1, NAA50, SBDS,
CCT8, MCM7, TICRR, RUVBL2, EFL1, UBE2I, MED27, POLR2G, PAM16, POLR2C, RPS20, WWTR1, MRPL34, NCAPG, HAUS1, PKMYT1, SF3B4, MCM5, PHAX, HNRNPK, MARS1, AQR, SNW1, MAD2L2, HSCB,
RPS11, ESPL1, SACM1L, CDK1, RPS4X, ECD, RPL18, GINS2, RPL37A, GPI, TTI2, SMU1, PRPF38A, GNL3, SF3B6, EIF3A, EXOC3, PRPF8, RAN, SNRPF, ELL, USP39, NVL, GTPBP4, SRSF7,
MAD2L1, GINS1, YARS1, PHB2, PSMA7, JUN, POLR3H, PSMD2, KIF23, RBMX, ATP6V1A, CDC27, IMP4, RBM10, RPLP1, SRBD1, CDIPT, TBCB, NUP93, ADAR, CTU2, WDHD1, SARS1, SPC24, WDR77,
CCNA2, CPSF3, PCBP1, TANGO6, POLR3K, TRMT112, EIF3B, MED11, DIMT1, TUBGCP3, NSL1, BRD4, NAT10, USP7, CTDP1, MAX, GRWD1, GNL2, SLC7A6OS, RAD51, CIAO2B, VPS28, BOP1, CDT1, RPA3,
GTF3C5, CDK6, MDN1, HCFC1, PSMB7, USP5, FARSA, PSMC4, EIF6, EIF3D, DDOST, QARS1, RRS1, WDR26, PPWD1, COPS6, UFD1, WDR33, TSLIG1, RPA2, INO80, PRELID1, NOP58, ANAPC10, MCM3AP,
LSM2, NLE1, RPL8, DDX49, TPR, RPL23, SPDL1, TAF1C, CENPA, PSMB2, PGD, PSMB3, PPIL2, CDC7, LRR1, ABCB7, RPAP1, TUBA1B, CARS1, CHMP7, SMC6, RTF2, RPL18A, BUD23, ARIH1,
YJU2, EIF1AX, TAF6, DDX47, DUT, INTS10, MARS2, BCL2L1, LAS1L, DHX37, POP5, UTP20, MRPS21, RPP21, NOP56, WDR43, SRSF3, HNRNPL, KDM2A, TUT1, PSMD3, NHP2, SEC13, DDX5, SUPT6H,
CDC20, POLR1C, PWP2, VCP, RSL1D1, SNRNP25, RPP38, ACTR10, SART3, SOD1, ALDOA, COPB1, TOP2A, CDC23, CDK9, PSMC3, PMF1, COPA, COG3, POLR2E, TRAPPC8, RCC1, CCT7, RPF1, RPP25L,
DDX56, ZNHIT2, KCTD10, SF3A3, YRDC, UBL5, SMG6, HDAC3, ATP6V1G1, MED12, PELO, XRCC6, ALG1, SRSF11, NELFCD, BUB3, TRNT1, PSMD11, PFDN2, E2F1, EIF3I, PHB1, NOP16, H2BC9, NCAPH2,
U2AF2, LSG1, NUDT21, IMP3, WDR75, OGT, DCP2, GAR1, PPP1R12A, NPLOC4, TUBGCP4, PRPF4, KIF18A, TRAPPC1, PLRG1, GRB2, HSPA9, PRIM1, USB1, SNAPC2, ERCC3, CCNK, PTPA, NUCLEOLIN, RPA1,
ARCN1, PES1, DAD1, CTNNBL1, GTF3C2, BYSL, HMGCS1, ELP4, ANKLE2, PRPF40A, NCAPH, PRPF19, ANAPC2, MED9, POLR1F, ELP1, LARP1, ZBTB35, SETD1A, UTP25, RINT1, CCT4, RPL11, YAP1, DDX18,
KPNB1, DYNC1I2, SUGP1, POLR2I, RRP9, DBR1, EGFR, GUK1, CDC5L, FNTB, POLR3B, SF3B2, AKIRIN2, NOL6, METTL16, CDC123, COPG1, ATP2A2, LONP1, EFTUD2, HEATR1, SNF8, NDOR1, UXT, ARHGEF7,
POP1, TRIAP1, ELOB, PSMA3, THOC2, PPP2R1A, VARS1, RBM25, EXOSC9, SRSF1, SPOUT1, RRN3, ACTL6A, IPO13, YKT6, SEH1L, AARS2, NARS1, MCM3, NUP133, TTC27, EIF4A1, EEF2, BIRC6, EDF1,
CRKL, PSMD1, PRMT1, EPRS1, PCNA, DNM2, LIMS3, CHMP2A, COPS5, ATP6AP1, RTCB, SKP1, UTP11, ARFRP1, CSTF3, ZPR1, PHF5A, ICE1, ENO1, PRPF38B, CHERP, POLR3E, PRKRA, RPS21, PPP1CA,
NEDD8, TFIP11, SNAPC4, VPS53, RPL13A, TIMM13, ARMC7, HYPK, SRSF6, WDR82, NRBP1, PPP1R2, SNRPD2, CHCHD4, NELFB, TINF2, INTS3, MED4, PSMG3, TUBGCP6, CDK2, IGF1R, SENP6, LUC7L3, MED20,
CRNKL1, RPF2, ERH, NIFK, NUBP1, RPS7, RPL3, TRA2B, RRP12, RBM19, PSMD12, RAC1, MPRIP, NR2C2AP, PTPN11, CTR9, ISCU, ABCE1, WDR73, RIMBP3B, SLC39A7, HNRNPU, UBR4, DYNC1H1, FARSB,
MOCS3, BTG1, CLNS1A, DDB1, ORC6, SMC4, RPS29, INCENP, U2AF1, PRMT5, INTS7, DDX21, UBTF, COPE, SF3A1, PAK2, MED26, ANAPC1, ZBTB17, HEXIM1, SUPT16H, TUBB, NUS1, RPL19, CMPK1,
GPKOW, TRMT5, SF3A2, DCTN5, BMS1, MAK16, VIRMA, RPL27, RPL35, NUP160, KRTAP4-11, ZNF407, SNRPB2, SDE2, LYRM4, EIF3F, MRPL38, PSMB6, NUDCD3, RCL1, GNB1L, EIF3G, WDR70, XRCC5, LARS1,
KARS1, SYMPK, POLR1B, RBBP4, GPN1, RPS13, SBNO1, NKAP, TLK2, EIF2S3, PREB, DHX36, USPL1, RAE1, BUD13, CHAF1B, ITGB1, BRF2, DGCR8, CTU1, EIF2B4, PPP1R10, MAEA, SRP54, DDX41,
RIOK2, PDCD6IP, PSMD4, ABCF1, KAT8, CCNH, RANBP3, RPL15, EIF3J, RPS24, THAP1, RPE, SNRPA1, DMAP1, IPO11, NELFA, UPF2, CDC73, CDC45, RPL10A, MED28, TUBG1, SSU72, CENPC, KATNB1,
ZWINT, SNRNP70, POLR3C, NUP155, PKM, CCAR1, GEMIN4, NFRKB, UFL1, HMGCR, TOE1, MTREX, GTF3C1, ACTR8, LSM5, TONSL, EXOSC3, EDC4, HTATSF1, PAFAH1B1, MTPAP, RPS5, TXNL4B, ELAC2, TRRAP,
THOC5, CENPK, AP2S1, MYBBP1A, DDX1, NUTF2, DDX10, RPS19BP1, ZNF207, SMC5, RPL31, RRM2, ABT1, HAUS7, ALG14, CAND1, CENATAC, COPZ1, CCDC86, DDX23, ELP3, POLRMT, SNAPC3, AFG3L2, CMIP,
TRAPPC3, POLR2B, UBA1, CDC37, NAA20, PPIL4, CASTOR1, SNRNP200, TOPBP1, NCBP2, CLTC, XRN1, TTC1, NUP62, SS18L2, SAE1, ANKRD49, MRPL36, BRD7, EIF2B2, MRPS18A, TOP3A, SON, EWSR1, VPS16,
THOC3, PSMD6, ILF3, YAE1, KIN, FOSL1, CHAF1A, MRPS25, GTF2H3, GINS3, H2BC4, CIAO3, VPS4A, SSRP1, GTF2B, MED6, PGK1, DTYMK, NUP43, ANAPC11, PLK4, MMS19, CPSF2, CEBPZ, TFDP1,
GAPDH, TSC2, FBXW11, CRLS1, RPL27A, HAUS4, CENPW, CHEK1, PISD, PPP1R7, TSR1, CDK4, UTP4, METTL14, BRIX1, XRN2, WDR7, METAP1, TUBA1C, SMC1A, EIF2B3, ARPC4, MVK, MRPL55, CTCF,
ZNF511, RPLP2, PPP1R15B, FBXO5, GRPEL1, KANSL3, CFAP298, XRCC3, CIAO1, EXOSC2, RABGGTB, GTF2E1, NCAPD3, RRAGA, EIF3L, RIOK1, ATMIN, SRPRA, RBM17, NUP214, NAA15, SFPQ, NOL12, DDX59, GET3,
TCOF1, SHQ1, ZNF335, EAPP, GEMIN8, DDX20, TELO2, NUBP2, NCAPG2, DR1, WNK1, DHX8, PRC1, YTHDC1, LSM11, PSMA5, MYBL2, GTF2A2, RBBP6, ACTB, MCRS1, PDPK1, MAT2A, ATP6V0D1, RPLP0,
H2BC3, VPS72, PIK3CA, CNOT1, DNLZ, DOCK5, SDHC, RRP1, POLR2D, NCBP1, TRAPPC5, ZSWIM8, CDK11A, ALG13, CLASRP, H2AC17, RPL36A, PNO1, VHL, NOB1, MAGOH, EXOSC8, EFR3A, H2AC14, ENDOG,
CRCT1, INTS12, SYF2, CAPZB, RBX1, MCM6, LTV1, EIF3C, MRPL43, ATP6V1E1, MAU2, KIF11, RPUSD4, RFC4, KLF3, MRTO4, HIRA, RSU1, WBP11, PGGT1B, BUD31, TBCD, RABGGTA, SRFBP1, DCTN3,
RFC2, POLE, SGO1, POP7, GTF2E2, KRR1, TTC4, ITGA3, CDC25B, ATR, RACGAP1, PPP1CB, MED17, LAMTOR2, ANAPC5, HMGA1, MCM4, BTBD9, NOL10, TAF7, POLR1E, DYNLL1, GABPA, LSM14A, PSMC6,
CDC50A, SNRNP40, CENPN, NOC2L, RPS2, XPO1, RPS25, ATP6V0B, AP2M1, HAUS5, PPP4C, VPS18, DPAGT1, U2SURP, LIN52, RFC5, HJURP, SRP19, SYS1, WARS1, RPN2, SRCAP, DNAJC9, CCDC59, TEX10,
WDR12, SOX9, RNMT, EIF2B5, CHMP6, TAF10, NUDC, INTS1, USP10, URB2, MRGBP, EXOSC4, OPA1, UFC1, CEP192, CIRSR, RNF113A, UBE2H, STAMBP, NOSIP, GAK, H2BC5, RPS15, STT3A, EIF3CL,
ZNF574, TRAPPC2, SMARCB1, CNOT11, NSA2, DHX16, SLC2A1, GFER, ERCC2, CDCA5, BCL2L13, EIF3K, DHX38, LAGE3, PSMD7, TIMM10, URI1, ADAT3, MED22, UBE2L3, NEDD1, PIK3C3, SF3B1, SMG5, MED14,
COPS2, EXOSC7, SNRNP35, CCT5, NSF, DSCR4, TP53RK, H2BC8, OSGEP, ELP5, NOM1, RARS1, RPN1, TPX2, URM1, MFN2, WDR55, AATF, ILK, ARID2, ACIN1, EXOSC1, ATP6V1B2, ALYREF, UTP6,
PELP1, DDX24, RMP64, RPS12, MRPL41, LRPPRC, EIF2S1, PDCD7, SNRNP27, MRPL37, CRK, TSG101, KNL1, BCLAF1, LCE2A, MRPL23, POU2F1, PAK1IP1, COPS8, TEFM, DIS3, DEXI, PRPF6, RPS14, NUP205,
NAA10, GTF2A1, VPS4B, PPME1, UBAP1, RBBP8, INTS15, OSTC, WDR74, BANF1, PSMC2, GEMIN5, FDX2, RHEB, FBL, TBC1D20, HSF1, LGALS9, ZMAT2, CNOT7, BRPF1, MMS22L, NOP9, CREB1, NUMA1,
VEZT, WDR3, RPL14, NRDE2, SMNDC1, H2BC6, ZBTB11, TSR3, RNGTT, RPS15A, ATG9A, PSMD8, RRP15, THOC6, PINX1, GGTLC2, TUBGCP2, LAMTOR4, DOT1L, RPL26, SNAPC1, TAF1, DHX30, MED30, FOXM1,
VMP1, NPAT, ARHGAP29, UTP15, RPL24, CCT2, STX18, F8A3, ZFP36L1, GTF3C4, WDR1, NOLC1, RBM22, RELA, POLA2, PDRG1, SRSF10, MCMBP, PSMD13, NAIP, PSMA4, EXOSC5, SHC1, HARS1, GCAT,
HNRNPM, NOP14, PSMD14, ARGLU1, SDAD1, ZNF706, SUPV3L1, IFITM3, MED31, LCE1F, ANAPC4, CNEP1R1, DONSON, DARS1, MAP2K7, FAM32A, RPL17, GTF3A, KIF15, PFDN1, PGAM1, MTBP, RPL32, AK6, RPL6,
TAF1B, RPL30, H2BC7, H2BC15, RPL23A, RGPD6, PRAMEF6
